Gene set: Hsaec Virulent Strains Rift GSE102481 2
Species: Homo sapiens
Database: Enrichr library RNAseq Automatic GEO Signatures Human
Study: GSE102481
Set type: genes differentially expressed between conditions of a GEO RNA-seq study

Up-regulated or higher (250):
TNFRSF11A EGR1 PTGFRN NOTCH2 IGSF3 APP SYT1 WNK1 GNAS KCNMA1 ABCA1 SDC3 FRS2 UBR4 LIMS1 LPGAT1 SLC2A1 HIPK3 SPTBN1 DNAH5 CPT1A ATP2A2 FUBP3 TSPYL2 CDK5RAP2
NR3C1 RICTOR EDEM1 GSK3B BMP8B ERGIC3 LRBA ESYT2 YBX1 CKAP4 MED12 CDK6 EXT1 ABCC3 TRAK1 EMC1 CCNY TMEM245 SNX29 B4GALT1 TGFBRAP1 PKD2 GLG1 GTF2IRD2B RUNX1
MT-CO2 SYNE2 ARB2A STEAP3 LAMC1 AC093838.4 ASPH PAPSS2 MT-CO1 FAM20B EPC1 F2R BCO1 IGFBP3 NOMO1 CYP1B1 TBC1D8 FAT1 H3-3B ITFG1 DKK3 BMPR2 SYNE1 NFKBIZ RPSA
ZNRF3 EPAS1 UTRN PTPRM ABTB2 USP9X RBM33 AMFR SNF8 TMX4 MB21D2 MAP3K8 VAMP1 LY6K LTBP1 NTRK3 HUWE1 GOLM2 ATP9A FST PPP1R15A HERC5 ROR1 ALCAM LAMA3
FBN2 CPD PLAUR SMARCC1 GOLGA8A PTGS2 ME3 RIOK3 SLC41A3 BPTF SLC18A2 TM9SF3 FOS RPL15 NRP2 CRIM1 PAPPA DSE NCSTN HIPK2 EEF1G CDC50A ARHGEF28 CAMK1D GOLM1
MXD1 BECN1 AFF4 CREB5 WDR37 AHNAK2 IRS2 RNF24 ANTXR1 COPG1 OAS3 NPTX1 CD109 ARRDC3 QSOX2 MT-CO3 NRP1 CTSZ PCDHB14 ROBO1 KLHL5 PLCG1 POGLUT3 TENM3 KIAA0319
SLC9D1 RABGAP1L TGFBR1 CNTNAP3 PXDN PERP MAP1B CHD2 SAMD9 CACNB4 PTP4A1 MYO10 PREX1 CYB5D2 AP000769.1 TNFRSF10D MAN1A2 MED13L SLC6A6 EP300 ECE1 RFX7 FKBP9 POFUT1 ARHGEF12
RNF213 BRD2 ABR FN1 LAMB1 VPS13B EPC2 HNRNPUL1 SEL1L HERC2 RPL12 COL12A1 DDOST ANK2 PALLD SLC23A2 ABLIM1 CST3 AP3S1 HEXA FOSB RP11-159D12.5 SUMF1 IGF2R PRXL2A
MXRA7 EPHB2 GPCPD1 GNB1 CREB3L2 SIPA1L2 ZC3HAV1 HNRNPL LPP CA12 BPNT2 TCAF2 RHOQ NCEH1 IGF1R RPS18 ITGB5 MYLK CLTRN KIRREL1 ZBTB20 VCAN CCNL1 POLR2A ADD1
NUP210 CTSB CDH8 GTF2IRD2 MT-CYB GNS MDM2 TMEM123 TGOLN2 STK32B CTSH BICD2 LARP1 POLE TLE4 PRPF8 NDFIP2 CUX1 CD99L2 CRISPLD2 DIDO1 RPS12 PCNX2 SUSD1 USP34

Down-regulated or lower (250):
AC011043.1, AHSA1, ALKBH2, ANKRD27, ARF6, ARHGEF39, ATXN7L3B, BBS10, BCAN, BCL2L2, BDNF, BEST1, BLOC1S3, C1orf174, C1orf74, C2orf68, C2orf69, C6orf47, C9orf40, CCDC121, CCDC32, CCDC77, CDC25A, CDC26, CDC42SE1,
CEBPG, CENPA, CEPT1, CETN3, CIPC, CKS2, COA6, COA7, COQ5, CREBZF, CSTF2T, DDIAS, DGCR6, DHFR2, DIABLO, DNAAF10, DUSP1, DUSP5, DYRK3, E2F5, EDN1, EDRF1, ELMO2, EPOP, EXOSC3,
EZH1, FAM220A, FBXL4, FEM1B, FKBPL, FPGT, FZD8, GATC, GEMIN7, GFOD2, GOSR2, H1-3, H4C15, HEMK2, HILPDA, HOXB6, HOXD8, HSPD1, ID3, IL11, INTS13, ISG20L2, IVNS1ABP, JRKL, KAAG1,
KBTBD6, KCNJ2, KCTD21, KCTD7, KIFBP, KLHL11, KLHL31, KLHL9, KNSTRN, KRT10-AS1, LCMT2, LIF, LINC02210, LINC02693, LSM11, LYSMD1, LYSMD3, MARS2, MED20, MED7, METTL2B, METTL3, MPI, MRPS6, MSANTD4,
MSL3B, MTERF2, MTERF3, MTERF4, MTNAP1, MYNN, NABP1, NAPEPLD, NEU3, NFYA, NIF3L1, NIFK, NKIRAS1, NOC3L, NOL11, NOP16, NSUN4, OGT, OSER1, OTUD7B, OTULIN, PAFAH2, PAIP2B, PARD6B, PDCD2L,
PDP2, PHF23, PHF5A, PIGF, PNRC2, POLA2, POLR1G, POLR3K, PPID, PPP1R3C, PRSS12, PWWP2A, R3HCC1L, RBM12B, RHOU, RMI1, RNF146, RP11-111K18.1, RP11-548K23.11, RPE, RSRP1, RUMY1, RUMY4, RUNDC1, SERTAD3,
SIAH2, SKA3, SLC25A19, SMCO4, SOCS7, SPIN3, SS18L1, SUV39H2, TAF1A, TAF7, TARDBP, TBCCD1, TEFM, TEX2, TGIF1, THNSL1, TIMM10B, TLCD4-RWDD3, TLCD5, TMEM138, TMEM170A, TMEM92, TOR1B, TRIM32, TRIM59,
TRMT5, TSEN2, TSLIG2, TTC9C, TWNK, UPF3B, URB2, UTP25, VMP1, VSX1, WDCP, WDR20, WDR89, XRCC2, ZBED8, ZBTB18, ZBTB21, ZBTB25, ZBTB26, ZBTB33, ZBTB9, ZC3H10, ZCCHC9, ZFP62, ZFP90,
ZFTA, ZNF112, ZNF114, ZNF12, ZNF121, ZNF138, ZNF146, ZNF17, ZNF181, ZNF189, ZNF214, ZNF215, ZNF227, ZNF230, ZNF24, ZNF248, ZNF280B, ZNF281, ZNF286A, ZNF322, ZNF343, ZNF397, ZNF417, ZNF419, ZNF449,
ZNF480, ZNF485, ZNF512, ZNF527, ZNF530, ZNF552, ZNF555, ZNF565, ZNF566, ZNF587, ZNF605, ZNF623, ZNF678, ZNF680, ZNF691, ZNF696, ZNF697, ZNF714, ZNF749, ZNF770, ZNF780A, ZNF8, ZNF830, ZNF891, ZSCAN29
